BRD-K32035967
Homo sapiens, Harmonizome dataset LINCS L1000 CMAP Chemical Perturbation Consensus Signatures

Set type: small molecule perturbation
Association: gene-small molecule associations by differential expression of gene following small molecule perturbation
Measurement: gene expression by L1000 assay

Increased expression (46):
RAC2, GPC1, MNAT1, RABIF, TM7SF2, KIF14, SYNGR1, HS3ST3A1, IRF4, CLEC16A, RO60, SLC6A14, TNFSF4, TYW1, COL9A2, AXIN1, ZNF467, FASTKD5, GDF11, PKNOX2, CSPG5, ZNF250, CHSY1, CLEC2D, SRGAP3,
PLXNA3, PLEKHA8P1, BPHL, FADS1, MYT1, TRIM24, ZNF271P, GCAT, PAN2, RMDN3, IL16, COLGALT2, UBFD1, PIK3CD, HIVEP1, CLSTN2, IL2RG, CD300C, UCKL1, ABCA4, DMXL1

Decreased expression (52):
MAP7 APLNR NFATC3 DAAM2 ZDHHC6 CA12 LRRC36 TPD52 TNFRSF21 BTBD3 REN TFCP2L1 DAB2 IMPA2 ANXA4 RNASE1 ENG GJB1 NOS3 CHMP3 CLIC4 TMEM176A HOXA2 STMN2 STIM1
LRRC32 OR7A17 ITPKB LDHA NOX1 USH1C ESRP1 CRYAB CD34 LHX6 HMGCS2 NDP PAQR5 HNF4G FPR3 FOXE3 TRAF5 TMSB10 LYVE1 BTN1A1 SCIN MYO1E SF3B4 VSIG4 EPB41L4B
CMKLR1 PSG5
